Organism: Homo sapiens
Source: Harmonizome dataset NIBR DRUG-seq U2OS MoA Box Gene Expression Profiles
Set type: drug perturbation
Association: gene-drug perturbation associations by differential expression of gene following drug perturbation
Measurement: gene expression by RNA-seq

Increased expression (3):
ALDH7A1 MYL2 EIF3F

Gene set: AC-63-OM41_10uM
Dose=10uM, Dipeptidyl nitrile inhibitor, 26, Cathepsin L Inhibitors targeting CTSV, CTSL3P (Novartis, 44224136)
Link: https://pubchem.ncbi.nlm.nih.gov/compound/44224136
